isosorbide-6038
Homo sapiens, Enrichr library Old CMAP

Set type: genes differentially expressed after treatment with a drug or compound
Resource: http://www.broadinstitute.org/cmap/

Up-regulated or higher (100):
- ABCA1 (ATP binding cassette subfamily A member 1)
- ABCB6 (ATP binding cassette subfamily B member 6 (LAN blood group))
- AFF2 (ALF transcription elongation factor 2)
- AJAP1 (adherens junctions associated protein 1)
- AMPD3 (adenosine monophosphate deaminase 3)
- BTF3P11 (basic transcription factor 3 pseudogene 11)
- CASQ1 (calsequestrin 1)
- CD209 (CD209 molecule)
- CD248 (CD248 molecule)
- CD70 (CD70 molecule)
- CDC14B (cell division cycle 14B)
- CDK14 (cyclin dependent kinase 14)
- CFAP45 (cilia and flagella associated protein 45)
- CHRNB1 (cholinergic receptor nicotinic beta 1 subunit)
- CHRNG (cholinergic receptor nicotinic gamma subunit)
- CNTLN (centlein)
- CNTN2 (contactin 2)
- COLGALT2 (collagen beta(1-O)galactosyltransferase 2)
- CRH (corticotropin releasing hormone)
- CST4 (cystatin S)
- DDX28 (DEAD-box helicase 28)
- DNAI2 (dynein axonemal intermediate chain 2)
- DUSP13B (dual specificity phosphatase 13B)
- EXTL3 (exostosin like glycosyltransferase 3)
- F7 (coagulation factor VII)
- FAT2 (FAT atypical cadherin 2)
- FBXL7 (F-box and leucine rich repeat protein 7)
- FCAR (Fc alpha receptor)
- FGF3 (fibroblast growth factor 3)
- FUT9 (fucosyltransferase 9)
- GABRR2 (gamma-aminobutyric acid type A receptor subunit rho2)
- GFER (growth factor, augmenter of liver regeneration)
- GH1 (growth hormone 1)
- GNG3 (G protein subunit gamma 3)
- GP5 (glycoprotein V platelet)
- GRM8 (glutamate metabotropic receptor 8)
- GSN-AS1 (GSN antisense RNA 1)
- GYPB (glycophorin B (MNS blood group))
- HFE (homeostatic iron regulator)
- HNF1B (HNF1 homeobox B)
- IFNA10 (interferon alpha 10)
- IL1B (interleukin 1 beta)
- ING2 (inhibitor of growth family member 2)
- INHBE (inhibin subunit beta E)
- KCNN1 (potassium calcium-activated channel subfamily N member 1)
- LAIR1 (leukocyte associated immunoglobulin like receptor 1)
- LAIR2 (leukocyte associated immunoglobulin like receptor 2)
- LENEP (lens epithelial protein)
- LILRB3 (leukocyte immunoglobulin like receptor B3)
- LIN7A (lin-7 cell polarity scaffold A)
- LLGL1 (LLGL scribble cell polarity complex component 1)
- LOC100291367
- LOC150759
- LRCH4 (leucine rich repeats and calponin homology domain containing 4)
- MAPK7 (mitogen-activated protein kinase 7)
- MARK4 (microtubule affinity regulating kinase 4)
- MAU2 (MAU2 sister chromatid cohesion factor)
- MTHFR (methylenetetrahydrofolate reductase)
- MUC3B (mucin 3B, cell surface associated)
- MYL4 (myosin light chain 4)
- MYOZ3 (myozenin 3)
- MYT1 (myelin transcription factor 1)
- NOP14-AS1 (NOP14 antisense RNA 1)
- NPY2R (neuropeptide Y receptor Y2)
- NR1H4 (nuclear receptor subfamily 1 group H member 4)
- NUP88 (nucleoporin 88)
- OMG (oligodendrocyte myelin glycoprotein)
- PCK1 (phosphoenolpyruvate carboxykinase 1)
- PIP5K1A (phosphatidylinositol-4-phosphate 5-kinase type 1 alpha)
- PKNOX2 (PBX/knotted 1 homeobox 2)
- POM121L2 (POM121 transmembrane nucleoporin like 2)
- PSG3 (pregnancy specific beta-1-glycoprotein 3)
- PSG7 (pregnancy specific beta-1-glycoprotein 7)
- PTPRM (protein tyrosine phosphatase receptor type M)
- RFX2 (regulatory factor X2)
- ROR2 (ROR family WNT receptor 2)
- RRN3P1 (RRN3 pseudogene 1)
- RUSC2 (RUN and SH3 domain containing 2)
- SAYSD1 (SAYSVFN motif domain containing 1)
- SHH (sonic hedgehog signaling molecule)
- SLAMF1 (signaling lymphocytic activation molecule family member 1)
- SLC26A1 (solute carrier family 26 member 1)
- SLC49A3 (solute carrier family 49 member 3)
- SPAM1 (sperm adhesion molecule 1)
- SPINK5 (serine peptidase inhibitor Kazal type 5)
- SPX (spexin hormone)
- SRC (SRC proto-oncogene, non-receptor tyrosine kinase)
- STK24 (serine/threonine kinase 24)
- TBC1D8 (TBC1 domain family member 8)
- TIMP3 (TIMP metallopeptidase inhibitor 3)
- TM4SF20 (transmembrane 4 L six family member 20)
- TMEM40 (transmembrane protein 40)
- TREM1 (triggering receptor expressed on myeloid cells 1)
- TRIM49 (tripartite motif containing 49)
- TRO (trophinin)
- UGT2B17 (UDP glucuronosyltransferase family 2 member B17)
- USP53 (ubiquitin specific peptidase 53)
- ZBED4 (zinc finger BED-type containing 4)
- ZNF44 (zinc finger protein 44)
- ZNF76 (zinc finger protein 76)

Down-regulated or lower (100):
- SCD5 (stearoyl-CoA desaturase 5)
- SNX16 (sorting nexin 16)
- WFDC2 (WAP four-disulfide core domain 2)
- MBIP (MAP3K12 binding inhibitory protein 1)
- TCIRG1 (T cell immune regulator 1, ATPase H+ transporting V0 subunit a3)
- ALS2CL (ALS2 C-terminal like)
- TRAPPC14 (trafficking protein particle complex subunit 14)
- MMP3 (matrix metallopeptidase 3)
- GPR21 (G protein-coupled receptor 21)
- MMP15 (matrix metallopeptidase 15)
- AUTS2 (activator of transcription and developmental regulator AUTS2)
- RNASEL (ribonuclease L)
- KDM7A (lysine demethylase 7A)
- PCOTH (prostate and testis expressed opposite C1QTNF9B and MIPEP)
- MPP3 (MAGUK p55 scaffold protein 3)
- TRPV1 (transient receptor potential cation channel subfamily V member 1)
- TNRC6B (trinucleotide repeat containing adaptor 6B)
- SEMA4D (semaphorin 4D)
- MAGEF1 (MAGE family member F1)
- TTF2 (transcription termination factor 2)
- DUSP5 (dual specificity phosphatase 5)
- SH2B3 (SH2B adaptor protein 3)
- ADTRP (androgen dependent TFPI regulating protein)
- FDXR (ferredoxin reductase)
- NPL (N-acetylneuraminate pyruvate lyase)
- MXD3 (MAX dimerization protein 3)
- ZNF74 (zinc finger protein 74)
- JUNB (JunB proto-oncogene, AP-1 transcription factor subunit)
- FCHO1 (FCH and mu domain containing endocytic adaptor 1)
- ZBTB48 (zinc finger and BTB domain containing 48)
- ADAM15 (ADAM metallopeptidase domain 15)
- KREMEN2 (kringle containing transmembrane protein 2)
- DGKE (diacylglycerol kinase epsilon)
- THRAP3 (thyroid hormone receptor associated protein 3)
- LOC100288939
- S100A2 (S100 calcium binding protein A2)
- F3 (coagulation factor III, tissue factor)
- ITGA3 (integrin subunit alpha 3)
- UBTD1 (ubiquitin domain containing 1)
- LOC51152
- ACTL8 (actin like 8)
- MVD (mevalonate diphosphate decarboxylase)
- PRPH (peripherin)
- NOCT (nocturnin)
- CLK1 (CDC like kinase 1)
- MAP3K6 (mitogen-activated protein kinase kinase kinase 6)
- CEP97 (centrosomal protein 97)
- SP1 (Sp1 transcription factor)
- MINDY3 (MINDY lysine 48 deubiquitinase 3)
- DRC4 (dynein regulatory complex subunit 4)
- H2BC11 (H2B clustered histone 11)
- TRAIP (TRAF interacting protein)
- IPPK (inositol-pentakisphosphate 2-kinase)
- SLC29A3 (solute carrier family 29 member 3)
- CBL (Cbl proto-oncogene)
- USP18 (ubiquitin specific peptidase 18)
- SERPINE2 (serpin family E member 2)
- CHKB (choline kinase beta)
- PER3 (period circadian regulator 3)
- ZNF696 (zinc finger protein 696)
- GLCE (glucuronic acid epimerase)
- RALGPS2 (Ral GEF with PH domain and SH3 binding motif 2)
- SNAPC2 (small nuclear RNA activating complex polypeptide 2)
- LOC100286972
- TCHH (trichohyalin)
- POMT2 (protein O-mannosyltransferase 2)
- FOXN2 (forkhead box N2)
- GNG4 (G protein subunit gamma 4)
- ZNF324 (zinc finger protein 324)
- MBNL3 (muscleblind like splicing regulator 3)
- CRLF1 (cytokine receptor like factor 1)
- MFSD11 (major facilitator superfamily domain containing 11)
- PAIP2B (poly(A) binding protein interacting protein 2B)
- CHRM3 (cholinergic receptor muscarinic 3)
- IREB2 (iron responsive element binding protein 2)
- PGBD5 (piggyBac transposable element derived 5)
- PLD2 (phospholipase D2)
- RAD54L2 (RAD54 like 2)
- GPRASP1 (G protein-coupled receptor associated sorting protein 1)
- RGS2 (regulator of G protein signaling 2)
- CNNM4 (cyclin and CBS domain divalent metal cation transport mediator 4)
- ARHGDIG (Rho GDP dissociation inhibitor gamma)
- NUDT18 (nudix hydrolase 18)
- PLA2G3 (phospholipase A2 group III)
- MAP3K20 (mitogen-activated protein kinase kinase kinase 20)
- NIPAL2 (NIPA like domain containing 2)
- LMBR1L (limb development membrane protein 1 like)
- AXIN1 (axin 1)
- INF2 (inverted formin 2)
- OSMR (oncostatin M receptor)
- PIGN (phosphatidylinositol glycan anchor biosynthesis class N)
- KIAA0319L (KIAA0319 like)
- QSER1 (glutamine and serine rich 1)
- SHARPIN (SHANK associated RH domain interactor)
- TUBA3D (tubulin alpha 3d)
- TBC1D17 (TBC1 domain family member 17)
- VGF (VGF nerve growth factor inducible)
- CAPG (capping actin protein, gelsolin like)
- PPFIA3 (PPFI scaffold protein A3)
- HOXA4 (homeobox A4)
